Gene list: SDC1
Species: Homo sapiens
Database: Harmonizome dataset CM4AI KOLF21J CRISPRi Gene Perturbation Atlas
Description: syndecan 1. The protein encoded by this gene is a transmembrane (type I) heparan sulfate proteoglycan and is a member of the syndecan proteoglycan family. The syndecans mediate cell binding, cell signaling, and cytoskeletal organization and syndecan receptors are required for internalization of the HIV-1 tat protein. The syndecan-1 protein functions as an integral membrane protein and participates in cell proliferation, cell migration and cell-matrix interactions via its receptor for extracellular matrix proteins. Altered syndecan-1 expression has been detected in several different tumor types. While several transcript variants may exist for this gene, the full-length natures of only two have been described to date. These two represent the major variants of this gene and encode the same protein. [provided by RefSeq, Jul 2008] (NCBI Entrez Gene Database, 6382)
Set type: gene perturbation
Association: gene-gene perturbation associations by differential expression of gene A following perturbation of gene B
Measurement: gene expression by RNA-seq

Increased expression (233):
ATP13A5, PKP1, GJA10, CCL5, AADACL4, TKTL1, UCP3, HBA1, BMP8A, FETUB, NFAM1, PRODH2, CRB1, PRB1, NTRK2, PIGZ, GJA5, HMGCLL1, SRMS, RAB9B, ACTG2, ASPDH, NXPH4, OPRL1, GRIA2,
GABRA4, MROH6, SOWAHB, GMNC, B3GNT8, MMP28, FAM216B, CAPS, TSHZ1, ATP1A4, FOLH1, CD69, SMIM5, GPR22, HCRTR2, ARSF, RFPL2, FAM221B, BIRC3, PTGER1, MOGAT3, KHDC3L, OR51L1, ERAP2, LIPJ,
LOC124909439, PNLIPRP3, VN1R2, RCVRN, FIMP1, OR6F1, TMPRSS6, MYL10, TSPAN8, LY6H, IMPG2, CES4A, MISP3, FAM90A11, CIMIP4, CIMIP7, FAM237A, MAP3K4-AS1, IHO1, ELOA2, VXN, PHAF1, MATCAP2, ABCA9, CCDC42,
GPR83, HAPLN2, CATSPER4, MEOX2, IL31RA, CYP2F1, IRF5, CLDN5, TUBA3D, LTBP2, PTPRC, NHLRC4, GDF10, PGA3, C7, MTMR11, S100B, S100G, CCR1, FAM186B, TBX6, ZAN, SLAMF6, KLHL33, BTBD19,
PRAM1, HSD17B13, MAMDC4, BTNL9, AQP6, CCDC70, KLF1, WFDC8, SLC6A17, POF1B, LRTM2, GJC2, AGR2, PRSS54, PRND, BHLHA15, APOD, CCL27, CCL25, CYP2C18, TBXA2R, TTC9B, ITGA11, ITGB4, CRYBA4,
TAPBPL, GSTA2, ATP10B, IDI2, LHX3, ITGAM, DMRTA2, UTS2R, DRD3, C2CD4B, OR2F1, VWA7, TEKT2, GRIN3B, APLNR, CHRNA6, SERPINB8, GPT, APOL6, VPREB3, DUOXA1, RTN4RL1, ANGPTL4, OR52N2, MSLN,
FOXS1, CD34, HIGD1C, ANGPTL5, ASAH2, IRX5, CHRDL2, ABCA10, ADIRF, AGBL4, GOLGA8R, GCNT3, PTCRA, SMCO2, GRAPL, SLITRK1, PIK3C2G, TGM4, NPNT, LMNB2, GRIN2C, RASD2, EPSTI1, SAXO5, ZNF230,
NPTX1, APPL1, COX6C, ZDHHC16, ALYREF, AMMECR1L, CFAP44, ZBTB1, PSMG4, BEAN1, COL15A1, ZFP30, PPARGC1B, MXRA5, TM7SF3, NOXRED1, ZNF625, RAB33A, YJEFN3, MINDY4B, OGG1, UTP23, TZMP1, KCNK7, KIAA0408,
WDR45B, DUS4L, CDADC1, ERG28, YME1L1, PPAN, ZNF81, C1orf35, NTHL1, ZBTB22, LEO1, NUP153, ADAM11, NIBAN3, HSH2D, EMILIN2, TGFB2, ASB18, SULT1A3, PRMT1, HGD, PLEKHA5, KHDC1, CCDC169, ZNF749,
FOXO3B, BRIP1, SOX11, ZW10, MRPS18B, DNAJC2, KIF11, TMEM130

Decreased expression (105):
- CRACDL (CRACD like)
- SERF1A (small EDRK-rich factor 1A)
- KIAA2012 (KIAA2012)
- TTLL9 (tubulin tyrosine ligase like 9)
- REP15 (RAB15 effector protein)
- CLCN1 (chloride voltage-gated channel 1)
- TPPP (tubulin polymerization promoting protein)
- RTP1 (receptor transporter protein 1)
- LHX6 (LIM homeobox 6)
- TPH1 (tryptophan hydroxylase 1)
- DKK2 (dickkopf Wnt signaling pathway inhibitor 2)
- AZU1 (azurocidin 1)
- TMEM215 (transmembrane protein 215)
- LAMP5 (lysosome associated membrane protein 5)
- KCNRG (potassium channel regulator)
- ADAD2 (adenosine deaminase domain containing 2)
- OLFM3 (olfactomedin 3)
- KMT5B (lysine methyltransferase 5B)
- BNC1 (basonuclin zinc finger protein 1)
- TMPRSS5 (transmembrane serine protease 5)
- PXDC1 (PX domain containing 1)
- CLDN23 (claudin 23)
- S1PR5 (sphingosine-1-phosphate receptor 5)
- HCN4 (hyperpolarization activated cyclic nucleotide gated potassium channel 4)
- C17orf114 (chromosome 17 open reading frame 114)
- MEDAG (mesenteric estrogen dependent adipogenesis)
- DNAI2 (dynein axonemal intermediate chain 2)
- SMOC1 (SPARC related modular calcium binding 1)
- BTN3A3 (butyrophilin subfamily 3 member A3)
- KEAP1 (kelch like ECH associated protein 1)
- MST1 (macrophage stimulating 1)
- LIG4 (DNA ligase 4)
- NPIPB15 (nuclear pore complex interacting protein family member B15)
- CFAP36 (cilia and flagella associated protein 36)
- CCDC78 (coiled-coil domain containing 78)
- KCNA6 (potassium voltage-gated channel subfamily A member 6)
- BTNL2 (butyrophilin like 2)
- ANKRD65 (ankyrin repeat domain 65)
- IL21R (interleukin 21 receptor)
- ZBTB7C (zinc finger and BTB domain containing 7C)
- SERPINB4 (serpin family B member 4)
- SLA2 (Src like adaptor 2)
- SCNN1B (sodium channel epithelial 1 subunit beta)
- PFN4 (profilin family member 4)
- LY6G6C (lymphocyte antigen 6 family member G6C)
- LYPD1 (LY6/PLAUR domain containing 1)
- RBM26 (RNA binding motif protein 26)
- NPIPB6 (nuclear pore complex interacting protein family member B6)
- GBE1 (1,4-alpha-glucan branching enzyme 1)
- GOLGA6L9 (golgin A6 family like 9)
- DNPEP (aspartyl aminopeptidase)
- SLC25A29 (solute carrier family 25 member 29)
- PLAAT1 (phospholipase A and acyltransferase 1)
- DOCK6 (dedicator of cytokinesis 6)
- FCGRT (Fc gamma receptor and transporter)
- CCDC88C (coiled-coil and HOOK domain protein 88C)
- ZNF572 (zinc finger protein 572)
- PLEKHB1 (pleckstrin homology domain containing B1)
- CADM3 (cell adhesion molecule 3)
- NCAPG (non-SMC condensin I complex subunit G)
- OTOG (otogelin)
- TMEM205 (transmembrane protein 205)
- PPM1A (protein phosphatase, Mg2+/Mn2+ dependent 1A)
- GGCX (gamma-glutamyl carboxylase)
- GCNA (germ cell nuclear acidic peptidase)
- NECTIN2 (nectin cell adhesion molecule 2)
- FSTL3 (follistatin like 3)
- POP5 (POP5 ribonuclease P/MRP subunit)
- TUBA1B (tubulin alpha 1b)
- PHYH (phytanoyl-CoA 2-hydroxylase)
- S100PBP (S100P binding protein)
- SPDYE12 (speedy/RINGO cell cycle regulator family member E12)
- GNG3 (G protein subunit gamma 3)
- ADH4 (alcohol dehydrogenase 4 (class II), pi polypeptide)
- CR1L (complement C3b/C4b receptor 1 like)
- KCNH1 (potassium voltage-gated channel subfamily H member 1)
- CMTM1 (CKLF like MARVEL transmembrane domain containing 1)
- MAP1A (microtubule associated protein 1A)
- MAMSTR (MEF2 activating motif and SAP domain containing transcriptional regulator)
- ATP13A3 (ATPase 13A3)
- PDPN (podoplanin)
- SLC35A2 (solute carrier family 35 member A2)
- S100A10 (S100 calcium binding protein A10)
- CCNI (cyclin I)
- CHFR (checkpoint with forkhead and ring finger domains)
- VSIG1 (V-set and immunoglobulin domain containing 1)
- P2RY11 (purinergic receptor P2Y11)
- ATF2 (activating transcription factor 2)
- CFAP96 (cilia and flagella associated protein 96)
- MFAP1 (microfibril associated protein 1)
- NOP56 (NOP56 ribonucleoprotein)
- AFAP1L2 (actin filament associated protein 1 like 2)
- FAM110A (family with sequence similarity 110 member A)
- HTR1F (5-hydroxytryptamine receptor 1F)
- ABCC4 (ATP binding cassette subfamily C member 4 (PEL blood group))
- PTH2R (parathyroid hormone 2 receptor)
- NEFM (neurofilament medium chain)
- DCAF1 (DDB1 and CUL4 associated factor 1)
- EFCAB8 (EF-hand calcium binding domain 8)
- TGFBRAP1 (transforming growth factor beta receptor associated protein 1)
- PTP4A3 (protein tyrosine phosphatase 4A3)
- FOXO4 (forkhead box O4)
- TPST2 (tyrosylprotein sulfotransferase 2)
- ZFYVE16 (zinc finger FYVE-type containing 16)
- TOP3B (DNA topoisomerase III beta)
